CPC004 HA1E 6H-digoxin-10.0
Homo sapiens, Enrichr library LINCS L1000 Chem Pert

Set type: genes differentially expressed after treatment with a drug or compound
Resource: https://clue.io/

Up-regulated or higher (181):
TCP10L3, TMEM97, PPP1CA, BAP1, CLDN7, ART1, MBNL1, AQP1, GOLGA1, UBQLN2, EPB41L3, LMCD1, ALX3, COG5, DHRS7, GAPDH, ADCYAP1, ALDH18A1, ALDH3A1, ATP11A, BCLAF1, EMC7, CYTH1, ATP5F1D, ESR1,
EIF2S2, IVNS1ABP, ATXN10, CETN2, CENPS, ZNF768, CLN8, WASHC3, AP2S1, LOX, NUSAP1, JPT2, NEMP1, AGO2, KIF14, BAHCC1, ATP2C1, HNF4G, ADRA2A, CHMP1B, ACTG1, PRCP, APOA1, APOOL, SYK,
DDX28, GTF3C2, GNB2, EED, APOE, GPR176, UTP14A, CACNG5, ARHGAP28, DIPK2B, HDAC6, P4HTM, HNRNPAB, CCR1, HNRNPH3, NTRK2, OGG1, GTF2H2B, FOXF1, OR2B2, NOX4, LDB3, CERS4, NPTN, REX1BD,
KIF5C, ITPR1, CCR9, DDX60, PHKB, CTBP1, AKR1C3, CBX3, ANP32A, KCTD5, KCND3, EZH2, FDFT1, CCDC59, F8, AKR1B1, EVL, BTBD3, COX7C, AASS, IKBKE, ODAD2, PRKAG2, C11orf71, GPR107,
HOMER2, GPR22, ITCH, CALU, AKR1A1, ITGA2B, CDK10, ATP1A1, DPM2, ATP2B3, ATF1, ARID5B, CDK13, CDKN1C, APOO, HEMK1, TSKU, CCL18, HCG4, CA4, AMDHD2, LSM14A, ARRB2, BCL6, ADAM17,
CD244, RAD50, ADAMTS7, CTRL, PLIN3, XBP1, FAM234B, MYOZ2, FZD3, CEACAM1, CPS1, IPO5, PGRMC1, EIF4E2, RAD51C, POLR1C, BAG4, NOTCH1, LAP3, CD44, TBC1D1, NPAS2, SH3BP5, ATP2B1, BAZ2A,
ANGPTL2, GGCX, NABP1, CPS1-IT1, KLRC3, ELAVL1, DCAF11, HOXA1, B4GALT4, CFH, DKK3, CNPY2, CARMIL1, UGCG, ATXN2L, CACNG4, PPP1R26, LOXL3, RNGTT, KIF2C, ADRA2B, SMNDC1, FBXW10B, FRY, FAM149B1,
NALF1, FOXO1, IL13RA1, ABCF2, ITGB4, EIF4E

Down-regulated or lower (83):
- ACAA1 (acetyl-CoA acyltransferase 1)
- ADA (adenosine deaminase)
- ADAM28 (ADAM metallopeptidase domain 28)
- ADH5 (alcohol dehydrogenase 5 (class III), chi polypeptide)
- AFM (afamin)
- APRT (adenine phosphoribosyltransferase)
- B9D2 (B9 domain containing 2)
- BABAM2 (BRISC and BRCA1 A complex member 2)
- BBS4 (Bardet-Biedl syndrome 4)
- BMP5 (bone morphogenetic protein 5)
- BSPRY (B-box and SPRY domain containing)
- CANT1 (calcium activated nucleotidase 1)
- CAPRIN1 (cell cycle associated protein 1)
- CASKIN2 (CASK interacting protein 2)
- CAT (catalase)
- CD164 (CD164 molecule)
- CD8A (CD8 subunit alpha)
- CENPC (centromere protein C)
- CENPM (centromere protein M)
- CHIC2 (cysteine rich hydrophobic domain 2)
- CHRNA5 (cholinergic receptor nicotinic alpha 5 subunit)
- COX5A (cytochrome c oxidase subunit 5A)
- CREBL2 (cAMP responsive element binding protein like 2)
- CRYZ (crystallin zeta)
- CSNK1A1 (casein kinase 1 alpha 1)
- CSPG4 (chondroitin sulfate proteoglycan 4)
- CYP2E1 (cytochrome P450 family 2 subfamily E member 1)
- CYP2W1 (cytochrome P450 family 2 subfamily W member 1)
- CYREN (cell cycle regulator of NHEJ)
- DCAF7 (DDB1 and CUL4 associated factor 7)
- DDX3X (DEAD-box helicase 3 X-linked)
- DHRS2 (dehydrogenase/reductase 2)
- DIAPH1 (diaphanous related formin 1)
- DICER1 (dicer 1, ribonuclease III)
- DKK3 (dickkopf Wnt signaling pathway inhibitor 3)
- DMAC2L (distal membrane arm assembly component 2 like)
- DOCK6 (dedicator of cytokinesis 6)
- DYNC2LI1 (dynein cytoplasmic 2 light intermediate chain 1)
- EGFR (epidermal growth factor receptor)
- EMC8 (ER membrane protein complex subunit 8)
- EML3 (EMAP like 3)
- ERG (ETS transcription factor ERG)
- FAP (fibroblast activation protein alpha)
- FBXL6 (F-box and leucine rich repeat protein 6)
- FEV (FEV transcription factor, ETS family member)
- FH (fumarate hydratase)
- FOXO4 (forkhead box O4)
- GSDMD (gasdermin D)
- GTF2E2 (general transcription factor IIE subunit 2)
- H2BC8 (H2B clustered histone 8)
- HBS1L (HBS1 like translational GTPase)
- HEG1 (heart development protein with EGF like domains 1)
- HFE (homeostatic iron regulator)
- HSPH1 (heat shock protein family H (Hsp110) member 1)
- IGF2R (insulin like growth factor 2 receptor)
- IGHM (immunoglobulin heavy constant mu)
- ITFG1 (integrin alpha FG-GAP repeat containing 1)
- JMJD7 (jumonji domain containing 7)
- LMX1B (LIM homeobox transcription factor 1 beta)
- LYRM1 (LYR motif containing 1)
- MAPKAPK2 (MAPK activated protein kinase 2)
- MELK (maternal embryonic leucine zipper kinase)
- NPEPL1 (aminopeptidase like 1)
- NT5DC2 (5'-nucleotidase domain containing 2)
- NUS1P3 (NUS1 pseudogene 3)
- PCLAF (PCNA clamp associated factor)
- PCM1 (pericentriolar material 1)
- PHGDH (phosphoglycerate dehydrogenase)
- PIK3R4 (phosphoinositide-3-kinase regulatory subunit 4)
- PKLR (pyruvate kinase L/R)
- PTK2B (protein tyrosine kinase 2 beta)
- RECK (reversion inducing cysteine rich protein with kazal motifs)
- REEP4 (receptor accessory protein 4)
- RETREG2 (reticulophagy regulator family member 2)
- RFC2 (replication factor C subunit 2)
- RNPS1 (RNA binding protein with serine rich domain 1)
- RPA1 (replication protein A1)
- RPL18 (ribosomal protein L18)
- RREB1 (ras responsive element binding protein 1)
- SNHG20 (small nucleolar RNA host gene 20)
- STAT5B (signal transducer and activator of transcription 5B)
- TP53BP1 (tumor protein p53 binding protein 1)
- ZNF586 (zinc finger protein 586)
